bmi1_17452456_medulloblastoma_lof_human_gpl570_gds2724
Homo sapiens, Harmonizome dataset GEO Signatures of Differentially Expressed Genes for Transcription Factor Perturbations

Study: GDS2724
Link: http://www.ncbi.nlm.nih.gov/geo/query/acc.cgi?acc=GDS2724
Set type: transcription factor perturbation
Association: gene-transcription factor associations by differential expression of gene following perturbation of transcription factor
Measurement: gene expression by microarray

Increased expression (1636):
PGM2L1, TSLIG3A, CLPTM1L, GREM1, SLC7A1, TRAPPC5, LINC00342, RSU1, DCAF6, TCEA1, LOC727820, MKX, SLC35B2, ANP32E, SC5D, DCBLD2, NUCKS1, PPIA, FADS3, PHLDA1, CFAP97, CHMP4A, SLC2A14, VCAN, HAPLN1,
RAB3GAP2, SLC39A14, AFF3, EAPP, BNIP3L, CARNMT1, B4GALNT1, SPN, VPS26A, TIMP3, SET, ASB8, FURIN, TIA1, EPHA4, SLC44A2, SERPINE1, MON1B, CAST, SNX2, TASOR, SCP2, DIABLO, IMMT, NDUFAB1,
CD44, COX11, TRIB2, MIR100HG, EZR, SRSF8, TNPO1, MARCKS, EYA4, FAABTP, ANKRD11, FLT1, ATP5MG, PLOD2, S100A16, SUCLG2, PODXL, PRDX2, NCBP2, KIAA0319L, NID1, FRAS1, RPL28, SPPL3, APPBP2,
MCAM, TMEM45A, SERBP1, FBXO28, ITGA4, MAMDC2, TAF9B, EPHB2, SLU7, GBGT1, NFYB, NACA, THBS1, PRP4K, GPX3, CHCHD4, FBN1, CSNK1A1, SMARCE1, NUP133, AXL, TLCD3A, MSX2, YWHAB, PPA1,
GTF2H5, ST13, DIP2A, MCTS1, HDHD2, FLNB, CAMKK2, NPC1, BRD7, COX8A, EHD4, CYP4X1, CA12, SUGT1, TM9SF2, ATP2A2, LAP3, MRPS30, PCNP, SH3GLB1, DENR, CDC26, CYP1B1, LUC7L3, GLA,
NTN1, DERL1, TNFAIP3, LOX, SLCO4A1, GPR107, ATP6V1A, HNRNPL, CPSF3, TRIO, SLC1A5, CNGB1, RAB2A, CREM, CTTNBP2NL, RYBP, DUSP6, ADGRE5, PLAUR, FAT1, NAPG, H2AC19, SSBP2, INIP, IFT43,
COL6A2, CHMP2B, FGFR1, NDUFA8, STON1, IFNGR1, PACC1, CAMK2N1, API5, GNL1, LAMB3, VAV3, EDN1, LDLR, NT5E, XPNPEP3, MROH1, ITGB3, ATP5PF, RRBP1, LOXL2, TMEM203, SLC45A3, AP5M1, NHS,
ERAP1, LOC100093631, ID2, PTPRD, ADAM10, GOLT1B, SIRPA, PDCD4, AMFR, SUN2, ATP6V1C1, CHST3, ANAPC13, SUMO1, HMGN4, CXCL1, FHOD1, EBF1, SERP1, GPX4, MEST, COL13A1, ATMIN, PPA2, COPS9,
PIK3R3, S100A4, SRPX2, DERL2, UQCRC2, TNFAIP2, RPL22, IL6ST, FCF1, DNM3, SMIM19, KCNJ16, VEGFA, PAIP1, NUP62, SUB1, TMED8, SLC43A3, SLC33A1, BMI1, MRPS35, GRAMD1A, NTM, MED4, NDE1,
ATP5PB, ACOT8, GMFB, KIRREL1, TMEM185B, FBN2, GUCY1B1, KGD4, CSF1, RPL13, ID4, WAC, FERMT2, KRAS, SPPL2A, MAP1LC3B, EDF1, RHOT1, CCDC80, PDCD11, TRIM2, NBL1, CTU2, SLC31A2, RAB39B,
PFDN6, LAMA4, NEURL4, ADAM9, LPCAT4, CDH2, GJC1, PPP2R1B, EIF2S1, TSHZ2, ZFAND5, TENT5A, ARG2, RPRD1A, TBC1D5, CKAP4, COX7B2, IGFBP3, FAM171A1, FAAH, GPBP1, FKBP9, KATNBL1, SERPINE2, SKP1,
TNFRSF19, P2RX5, MACF1, TCF7L2, LTBP2, COA1, DHFR, CSPG4, IER2, PLAT, PAFAH1B2, NUDT21, PHACTR2, GCOM1, ADGRB2, GPC4, MAP4K4, NUP58, CDK19, SLC5A6, GLE1, ATP2B1, MANEAL, ETNK1, SLC2A13,
ATP5PO, FZD1, DKK1, JAG1, NPTXR, MAPK6, SPHAR, RNPC3, ATG4B, ELK4, ESYT1, STAT1, ANTXR2, SHISA3, PSMC5, MYO1B, SLBP, MYCBP, BDKRB2, FDFT1, SH3TC1, TIMM8B, CAB39, ZNF423, RAB3D,
CLDN1, TNFAIP6, VGLL4, PLXNA1, PPFIBP1, GPAT3, NDUFB10, FOS, GNA12, SIGMAR1, PDIA5, PRICKLE1, PGAP4, GAS5, TAF12, QKI, SPAG9, AMBN, ADAM17, COL4A2, FASN, PORCN, TMF1, IL4I1, EGFR,
HTRA1, ECHDC1, COL12A1, RCN3, SPOCD1, RHOB, SEPTIN2, LEMD2, ATP6V1G1, GAS6, ENOX2, AP2S1, TRPS1, TPM1, HFE, TTC33, TBC1D9, EIF4G1, PAIP2B, RPS6KA3, PSMD7, MSANTD4, RAB7A, MET, PTHLH,
DAG1, NHLRC3, CHMP3, HIRA, GADD45A, WEE1, NT5DC1, PDLIM5, INHBA, PVR, TBC1D1, CHRNA9, RAB40B, PSMA2, CNOT6, PTN, GPR37, EIF3B, RRAGD, SNURF, PRMT6, PIEZO1, TMEM176A, FADS1, IKBIP,
MYO1C, SPCS3, ITGB6, SCRN3, ZNF436, DNAJA1, TBL1XR1, EIF4B, ITPRID2, NEFL, ATP5MC3, ADPGK, ID1, DECR1, RGS2, MED20, TSLIG3B, BLVRB, TPM3, CD109, MFAP5, UBQLN1, UBIAD1, SERF2, ISL1,
RBBP9, VAPB, GTPBP2, SPOPL, LTBP1, ACTR2, PDE4B, GATD3, CTSB, INF2, PCDH8, UQCC2, TEX35, H2AZ2, SBF1, DEGS1, GGCX, PSMD12, PPP1R2, GNPDA1, COL4A1, ATP5MJ, BTBD1, MRPS10, TCEAL2,
SLC39A10, SLC15A4, SLC17A6, TRAPPC4, HINT1, MBOAT7, TSLIG2, LSM5, ISG15, GHITM, BAG1, PISD, PRDX5, SKIC8, NOTCH2, MPZL1, CDCP1, FOSL1, CRIM1, SLC11A2, NRP2, PSMG2, ITPR3, NFE2L1, NFIA,
PCGF3, TBC1D23, MAPRE1, IQGAP3, GPHRB, UNC50, POLR2K, GAREM1, CYBB, CCNC, DCUN1D4, GRAMD1C, F3, ACP5, UBE2H, EVA1A, DKK3, EIF5A, LRRC37A2, COX5B, CMTM4, MUL1, SNX3, FN1, SF3A1,
CCND1, ULBP2, COL5A1, CANX, DMAC2, FZD7, ZHX1, ZNF12, KLF6, BICD2, GLRX3, LOXL3, CD99, ITGB8, PRPF6, MAN2A1, CSNK1G3, TMEM181, LRIG2, CHN2, TMEM245, SQLE, PSMB4, TXNDC9, C1QTNF12,
UQCRB, PLS3, TGFB2, CETN3, C4orf46, MICB, BNIP3, CLCN7, ISCU, COL7A1, ACTA2, NAMPT, GABARAPL2, LGALS8, P4HB, GPX7, NAV1, LRRC17, EIF4A1, TMEM87A, PLPP6, TIMCC, HSPA4, TENM2, PGLS,
PPP1R7, TUBA1A, EIF4G2, CHURC1, HMGN3, TSPAN2, IREB2, RALA, ACOT13, CCDC93, SH3BGRL, F2RL1, KIAA1143, GABRE, PIK3C3, AKAP8L, STK36, TENM4, EBPL, SGK1, THUMPD3-AS1, MDK, PITPNA, SVIL, PBX1,
GLG1, PDE5A, CALD1, TMEM258, MRPL48, RAP2C, NDN, AP1S1, MAOA, TRA2B, NFE2L3, MTMR14, IGF1R, SLC49A4, SLC1A4, NOMO3, SPTSSA, GALNT2, MAN1B1, FAM86B3P, SMAGP, ATP2B4, H2BC6, FMR1, PDK3,
PCSK9, SAR1B, HSPE1, NREP, DBT, H2AC6, FKBP7, RBM8A, EXOC5, BBX, YTHDF3, ADCY8, FOXA1, HNRNPA0, GABPA, ZYG11B, AVL9, ZNF302, PKIB, MAGEA12, PNPT1, PNRC2, FBXW2, GAL, EDEM3,
TNFSF15, RPL15, MMP7, MGAT1, RALGPS2, ZSCAN31, CFL2, JDP2, FBXL5, TMEM14B, STEAP3, PET100, LEPROT, RFLNA, PDXDC1, TNC, SLC52A2, TIE1, GNAS, H1-2, MAN2A2, SGPP1, MICA, ZNF703, AAGAB,
NPIPB5, GPR161, MARCHF6, SOX6, CISD1, STMN1, MTREX, TNFSF9, ZNF208, ATP6V1D, MAPK1, ETV1, PLN, CYTH2, UGGT1, RPP25L, IRF2BP2, DIO2, PSPH, PSMD4, TNKS2, NDUFB1, SEPTIN6, CRTAP, PCBP2,
MYADM, ADH5, CNOT6L, NDUFS3, RASGRP1, CDH11, CERS2, HNRNPH3, SAT1, LPCAT1, ANP32A, PDIA6, VMA21, GAS7, ENTPD6, RPL36AL, PLOD1, DNPEP, TMEM129, PDHX, NETO2, PIK3C2A, CCDC71L, UBQLN2, SFI1,
CAND1, SLC6A6, YIPF2, WDR91, VANGL1, MATR3, ELAC2, PIK3R1, MSH2, SRA1, CIAO2A, ADAMTS15, VAMP7, SLC16A10, MFGE8, SNHG32, ABCC1, ALDH3A2, ADRB2, SAP30L, IFI16, CALM1, CLCN6, TMEM214, SLC35D2,
COMMD6, BEND5, SLC16A9, PAPPA, GAS1, C2CD2, IRAK1, GCNT1, SMAD4, LIN7C, RAB18, MUM1, STX6, MIR503HG, PRKACB, UGT1A9, NOL11, TAP2, TMED7-TICAM2, FKBP3, ATP8B3, FBXO21, IL1R1, NAA25, KLF7,
IL7R, FIGN, EPS15, NR3C1, HNMT, SNHG6, CIPC, NDUFB4, TMEM43, DHCR7, PPP6C, CHD9, SGPL1, MAP9, SLC9A6, LAMC1, MAGEB2, M6PR, PSMD10, TTPAL, CTHRC1, F2R, GEMIN2, SACS, SLC7A5,
RNF187, PATJ, QDPR, FAM162A, ICAM1, RAB20, PDE3A, ZNF268, SNW1, RRP15, BOC, PAFAH1B1, PCYOX1, UBE2G2, PARP9, FMC1, RECQL5, ANKLE2, FDXACB1, WNT5A, ATG12, MXRA5, MIR23AHG, ADAMTS5, RASAL2,
PKD2, TMSB15A, COCH, SLC35G2, PSMA1, PRKCB, RABGGTB, TEK, TDG, HIGD1A, ZNHIT6, SOBP, LMF1, TAGLN, COXFA4, GLIPR1, SMAD9, PSMC1, SEPHS1, IL1RAP, UBE3A, HSPA8, USP35, NDUFB2, BEX2,
EIF3C, RFC1, TMEM131L, LYPLAL1, FJX1, MGAT4B, NACC2, ZNF614, LINC00942, IDE, FTL, ARHGAP29, AARS2, FAM76A, DHRS3, TMEM51, ITGA5, SSPN, VLDLR, ABI1, EGR1, LOC100134445, ECI2, THYN1, NRG1,
SRSF7, ACVR1, ABAT, LNPEP, STAU1, PEG3, IFITM1, TRMT5, KCTD20, RNPEP, GABARAP, TMEM167A, SENP3, THY1, AURKA, SEMA3C, VAPA, APOOL, DCBLD1, FAAP20, PPP4R2, ECPAS, PAIP2, TRUB1, B3GLCT,
DVL3, RECQL, MVP, SLCO2A1, OTUB1, ADAM19, COMMD2, TMEM87B, HIKESHI, SUMO3, NAA50, CAMSAP2, WNK1, GRIA2, TMED5, RRAGC, RER1, TRAM2, TCF4, LYRM2, DAZAP1, S100PBP, CERT1, DPM1, MIR155HG,
DCAF7, NET1, GPR27, ESPL1, TWSG1, DSG2, POLDIP3, PHF2, TMEM33, FAM32A, TPST1, STMN3, TCOF1, ATP5PD, RGMB, CRELD1, ADAM12, MON2, COA5, SULT1A4, EFHD1, PTGFRN, PNN, RO60, LAPTM5,
PON2, MRPL28, CLNS1A, CXXC4, NUAK2, HTATSF1, USH1C, DSC2, HADHA, MRPL30, CDKN3, BRK1, CHD1, ILRUN, SLC29A1, RTF2, COX7B, PPP2R5E, SLC4A2, AURKB, BMP5, NDFIP1, FARSB, SLC25A37, RBBP4,
PCBP1-AS1, MRPS26, LPP, PPWD1, CAPN2, AKR7A2, MAGOH, TTC28, GMDS, ERO1A, ELL2, ALG8, TWF1, BTN3A2, CLTA, TP53, MAGEA6, B4GALT1, TMEM185AP1, UBL5, TLN2, PEX2, PDLIM7, CRISPLD2, P4HA1,
YWHAQ, ZMAT3, CYS1, CDC50A, PLAG1, PARP1, ARL3, TACO1, CCDC117, GPAA1, NUMA1, TNFRSF9, SLC39A1, ARLN, TTC3, LRRC8A, PLXNA2, RPLP0P6, RNF207, UTP23, DAZAP2, BLOC1S2, SYNRG, ELOVL1, USP1,
FAM20C, PCMTD1, PPP1R3E, SSR1, CLIP3, LHFPL2, EXOC1, SYF2, TM6SF1, KLHL24, DNAJC3, RAB27A, HSDL2, LTV1, HINT3, ZNF17, CSPG4P1Y, ERI1, ARID1A, OGDH, VAMP8, CNOT8, TMA7, SLC38A9, RNF149,
DMPK, DTL, CD83, RGS4, BTD, TNRC6C, MFSD11, PPID, SNAP23, CDCA3, PLS1, TNFAIP1, ASPH, PNPLA8, TIAL1, SLC16A3, SHOC2, PEA15, ZNF521, RBM7, CYB561, ZNHIT1, LRP8, H2BC21, ATXN3,
GTF2H1, WFDC2, TM2D1, ZFAS1, ACTR6, CDC25C, GTF2H2B, CAPZA2, RBMX, ZDHHC8, PCDHB13, CFAP300, RAD17, KSR1, C11orf58, ZNF721, STK24, EPHA2, CNTNAP2, ATP6V1F, CDK4, TAF15, ERLEC1, PRKAG2, ABCC10,
SAMHD1, PSMC4, CALU, KRT12, PRKG1, POLRMT, METTL9, SNX4, UBXN7, APLP2, COPS2, ENAH, GADD45B, PEX3, STX1A, RHOU, OIP5-AS1, NDFIP2, CELSR1, RBM4, PDE1C, COL27A1, SRPX, OAZ1, SMARCA1,
TRMT1L, CCDC150, PPP2R5C, OSBPL8, PKD1P1, RSAD2, ARMCX2, TFPI, XPO7, NSF, ROMO1, IPO8, CLMP, TMEM62, NID2, PXDN, AMZ2, HMG20A, AQP11, DIS3L2, MCM2, IFITM3, IRX1, SEMA6A, MBNL1,
RPE, ENSA, CHST11, LUZP6, DNAJC14, HOXD-AS2, KIAA2013, PNP, FUNDC2, KCNJ12, SLC16A6, SLC35D1, EVC2, JPT1, NENF, PIGY, TOX4, JAZF1, SPACA6, MAP1B, EMP1, NEK7, EIF2S3, CBFB, SRRM2,
ACVR2A, TMEM41A, KIF5C, SYNCRIP, MED27, SRSF1, SNHG29, SEMA4B, LRP5, ERICH1, SCAP, NOTCH2NLA, NUCB2, NFS1, CTSC, TCF12, ADCY9, C17orf58, UBE2D3, ZBED10P, GPA33, LYRM7, TRNP1, SERPINB1, PPP4R3B,
FAM193B, TIMM10B, CCDC90B, CUL4B, U2SURP, ASPHD2, PTPN14, CNOT1, SPINK6, COG4, PKIA, POLR2G, BDKRB1, PSMB8, TM9SF1, CCDC92, PHF20, EBF4, GON7, NNMT, HACD3, NAV2, ZBED8L, CAPN15, DCAF13,
PGAM1, CCN1, CHMP4B, RAC1, MYO10, LZTS2, SEC14L1, TAX1BP3, ATP13A2, PUM2, AMIGO1, CA2, MSMO1, PDXK, TSEN15, CSRP2, PRKAA2, RRAD, ETFA, NUP210, CSF2, ERAP2, MMP2, PRPF18, SKIL,
MIB1, MFN2, TOR1B, MPC2, UBE2K, AK4, MRPL47, GNA13, PTPDC1, RBM22, UNC119B, BPNT2, MYC, PALLD, TMEM161A, ZMYM4, MSRB2, PPP5C, DBI, MTHFD1L, ARL5A, SNHG17, DDX60, UXS1, SHFL,
TBX5-AS1, KLHL13, TBX5, SKAP2, MSRB1, ZBTB33, AGPAT5, ZNG1A, FBL, SNX17, THUMPD3, TMEM138, SLC2A6, ITGBL1, CCZ1B, PKN2, PDCD6IP, TNFRSF21, SLC41A3, PIR, LAMTOR5, TAX1BP1, DAZ4, POGLUT1, ENPP4,
SYNJ2BP, GSTK1, PRKD3, PDCD7, WNT5B, NRCAM, PCSK1, MPRIP, DDX51, RTCA, DPAGT1, SLC12A8, DNAJC4, TSPAN5, GPR137, ABCB4, KIF11, NUFIP2, DPH3, ZNF277, PPM1F, RALGAPB, SLC9A1, ST7, ZRANB3,
COL1A1, GGA1, POLR3E, ZYX, TTC27, JCAD, ELOVL5, ZNF250, RBM45, CAPZB, HCFC1R1, ATP5F1A, NEDD8, ARPP19, PMEPA1, DCP2, AMOTL1, PRPF31, MGAT2, IFT57, OXR1, MARCHF5, GBA1LP, CPNE1, ETFB,
DPYD, CPSF6, SLC38A7, GAD1, SOX2, CCL7, HDAC1, NDST1, MRPL42, DPPA4, GNAQ, EBF2, RPS21, TERF2IP, PTPRB, DNAJC12, NONO, RNF126, RNF115, PPP1CA, KIR2DS5, COL5A2, CUL5, DYNLT1, MARCHF8,
DOT1L, UBA5, NKAPD1, GAS2, CAPRIN1, RNF114, IFT80, PIGU, RAB10, CCDC25, LSM14A, OSTM1, LRRN2, SSBP1, BZW1, HDAC6, CCDC183, NAV3, GSTM1, CHMP4C, ARHGEF26, FAP, ADCY3, SYNPO2, MRPS22,
C5orf24, USP33, COL18A1, AGGF1, RCL1, TCP1, RNGTT, CELSR3, SEC62, ENGASE, GGCT, SLC4A4, TRAPPC2L, COPA, ATG16L2, FZD8, OPTN, IGLV1-40, HADHB, CEACAM1, LMNB1, UBR7, TYRO3, SNRPA1, PRPF40A,
GPHRA, SHE, TGFBR3, PIP5K1A, PCGF5, UHMK1, SMOX, GALNT7, TM9SF3, CASP8, UBE2A, ARB2A, PLEKHA4, NDUFS2, BRD8, CDC42BPB, VNN1, TRMT61A, ZNF512, AUNIP, XXYLT1, KCP, PLEC, SLC23A2, ANXA3,
TMEM144, CHST7, NFIB, RAP2A, ZNF490, MAP2K7, CCDC34, DYNLT3, CEP41, MYEF2, COL1A2, SCARNA15, DCUN1D1, TP53INP2, EMC1, SURF4, METRNL, KBTBD8, USP9X, CHP1, ADNP, TIMM10, SIL1, SCAMP3, IL2RB,
GUF1, SDHC, IDH1, RAD23B, SPATA9, TSPYL1, EPRS1, CSMD2, ASH2L, GATA3, CCND2, SNAP47, RHOA, EIF2A, SNRPD3, KCNN4, DEPDC4, STK17A, CDC42EP3, UCHL1, WDR86, CASP6, PLEKHA8, PEX13, PFKP,
LRRC40, PSMC2, VAT1L, SERTAD3, PDLIM4, PPP4R1L, NPHP4, SOAT1, CLIC4, CFHR1, BEX1, SMURF2, LONRF3, YWHAE, MAGED2, AMIGO2, CBFA2T2, VPS45, DNAJB14, MGAT4A, FLVCR1, SNORD8, DYNLRB1, SYTL1, MYH9,
CKMT1A, NPIPA1, ZC3H11A, HNRNPA3, KCNK5, OSBPL10, TMEM161B, TMEM154, REEP4, TPTE, CADM2, DST, ADD3, CHPT1, GTF2I, PEMT, CHSY3, UGP2, EIF2AK3, GPAT4, RDH11, ZNF207, SEPHS2, CD24, GRPEL2,
SLC39A3, RBM19, RMDN2, TPM2, IGFBP7, MTO1, SLC20A1, RBMS1, RAB14, RGS12, RFLNB, REEP3, FAM120A, TOR4A, PNPLA3, TMTC4, TMEM234, BTN2A1, MKKS, PTPN11, POMT2, BAIAP2-DT, DDX18, GLRB, SNX25,
SLC41A2, RPL26L1, GFPT2, GCSHP5, IGFBP6, CGGBP1, CARMN, NAA38, DPY19L1, MAGEF1, SLC35E3, PPP2R2C, NOL10, LDOC1, PDE6D, LAMTOR3, HIBCH, TMEM132D-AS1, CAV2, RNF26, MICALL2, PHYH, PPP1R21, WIPF1, SAMD12,
AP3S2, PLEKHF1, EPB41L4B, AP1S2, PRKCA, SDF4, AMMECR1, TMEM106C, SUPT16H, SDC1, NCAM1, NOSIP, MGC2889, ADM, FHAD1, SRD5A3, RTN4, PVT1, RPS19, ENPP2, AK3, CD164, GPX8, ATP5F1D, SCYL2,
PLEKHA2, MRPL41, GFPT1, FOSL2, PRSS8, SETD1A, CCNH, SETBP1, EBP, PNMA8A, SNX27, YTHDF1, SELENON, SNHG1, ATP5MC2, ANAPC16, SBNO1, OTP, IAH1, GSR, PLPP5, PNKD, DAB2, FUBP1, DDX3X,
UGT1A1, TYW1, EML4, PLSCR1, RNASEH2C, HRH1, TLE3, PSEN2, PFDN5, OXCT1, SLC16A1
